Organism: Homo sapiens
Source: Harmonizome dataset PerturbAtlas Signatures of Differentially Expressed Genes for Gene Perturbations
Set type: gene perturbation
Association: gene-gene perturbation associations by differential expression of gene A following perturbation of gene B
Measurement: gene expression by RNA-seq

Increased expression (100):
- CCDC78 (coiled-coil domain containing 78)
- IMPDH2 (inosine monophosphate dehydrogenase 2)
- TCP11L1 (t-complex 11 like 1)
- CIRBP (cold inducible RNA binding protein)
- NOXO1 (NADPH oxidase organizer 1)
- MROH1 (maestro heat like repeat family member 1)
- ERCC1 (ERCC excision repair 1, endonuclease non-catalytic subunit)
- H4C9 (H4 clustered histone 9)
- TCP1 (t-complex 1)
- INTS11 (integrator complex subunit 11)
- MST1 (macrophage stimulating 1)
- SFT2D3 (SFT2 domain containing 3)
- SPSB3 (splA/ryanodine receptor domain and SOCS box containing 3)
- MAMDC4 (MAM domain containing 4)
- MFSD11 (major facilitator superfamily domain containing 11)
- ACADVL (acyl-CoA dehydrogenase very long chain)
- GRIN1 (glutamate ionotropic receptor NMDA type subunit 1)
- PCCB (propionyl-CoA carboxylase subunit beta)
- CLN5 (CLN5 lysosomal BMP synthase)
- EIF2AK2 (eukaryotic translation initiation factor 2 alpha kinase 2)
- CNNM2 (cyclin and CBS domain divalent metal cation transport mediator 2)
- RNF24 (ring finger protein 24)
- METRN (meteorin, glial cell differentiation regulator)
- SARM1 (sterile alpha and TIR motif containing 1)
- FN1 (fibronectin 1)
- MICAL1 (microtubule associated monooxygenase, calponin and LIM domain containing 1)
- SEMA4D (semaphorin 4D)
- PLCH2 (phospholipase C eta 2)
- SLC46A1 (solute carrier family 46 member 1)
- DARS2 (aspartyl-tRNA synthetase 2, mitochondrial)
- CD151 (CD151 molecule (Raph blood group))
- SPTAN1 (spectrin alpha, non-erythrocytic 1)
- TMED1 (transmembrane p24 trafficking protein 1)
- SLC7A10 (solute carrier family 7 member 10)
- CENPP (centromere protein P)
- NIT2 (nitrilase family member 2)
- CREB3L4 (cAMP responsive element binding protein 3 like 4)
- SWI5 (SWI5 homologous recombination repair protein)
- MRNIP (MRN complex interacting protein)
- USP20 (ubiquitin specific peptidase 20)
- DXO (decapping exoribonuclease)
- WDR24 (WD repeat domain 24)
- SRRM2 (serine/arginine repetitive matrix 2)
- DCAF1 (DDB1 and CUL4 associated factor 1)
- STX17 (syntaxin 17)
- SLC7A6OS (solute carrier family 7 member 6 opposite strand)
- CIDEB (cell death inducing DFFA like effector b)
- NPB (neuropeptide B)
- ASIC3 (acid sensing ion channel subunit 3)
- EML5 (EMAP like 5)
- PTOV1 (PTOV1 extended AT-hook containing adaptor protein)
- NOC2L (NOC2 like nucleolar associated transcriptional repressor)
- CALHM2 (calcium homeostasis modulator family member 2)
- TNFAIP1 (TNF alpha induced protein 1)
- MYO19 (myosin XIX)
- SPNS2 (SPNS lysolipid transporter 2, sphingosine-1-phosphate)
- SEMA4G (semaphorin 4G)
- TSSK2 (testis specific serine kinase 2)
- CDIP1 (cell death inducing p53 target 1)
- RABL6 (RAB, member RAS oncogene family like 6)
- SURF4 (surfeit 4)
- RYR3 (ryanodine receptor 3)
- CFAP119 (cilia and flagella associated protein 119)
- VPS9D1 (VPS9 domain containing 1)
- DENND4C (DENN domain containing 4C)
- YRDC (yrdC N6-threonylcarbamoyltransferase domain containing)
- CDT1 (chromatin licensing and DNA replication factor 1)
- SRRT (serrate, RNA effector molecule)
- ZNF839 (zinc finger protein 839)
- ARHGAP45 (Rho GTPase activating protein 45)
- GGCX (gamma-glutamyl carboxylase)
- GLIS2 (GLIS family zinc finger 2)
- CORO1B (coronin 1B)
- TEDC2 (tubulin epsilon and delta complex 2)
- BBLN (bublin coiled coil protein)
- UBXN6 (UBX domain protein 6)
- PHYKPL (5-phosphohydroxy-L-lysine phospho-lyase)
- CPLX2 (complexin 2)
- NAV1 (neuron navigator 1)
- ZNF593OS (ZNF593 opposite strand)
- ANAPC11 (anaphase promoting complex subunit 11)
- BRD3 (bromodomain containing 3)
- SZT2 (SZT2 subunit of KICSTOR complex)
- PLLP (plasmolipin)
- LRTOMT (leucine rich transmembrane and O-methyltransferase domain containing)
- SLC25A25 (solute carrier family 25 member 25)
- KAT5 (lysine acetyltransferase 5)
- CYB561D2 (cytochrome b561 family member D2)
- CALR (calreticulin)
- ILK (integrin linked kinase)
- ZBTB17 (zinc finger and BTB domain containing 17)
- E4F1 (E4F transcription factor 1)
- ASB6 (ankyrin repeat and SOCS box containing 6)
- ARL10 (ARF like GTPase 10)
- IFT20 (intraflagellar transport 20)
- IDH3B (isocitrate dehydrogenase (NAD(+)) 3 non-catalytic subunit beta)
- SNAP47 (synaptosome associated protein 47)
- EEF2KMT (eukaryotic elongation factor 2 lysine methyltransferase)
- CIMIP2A (ciliary microtubule inner protein 2A)
- DENND2B (DENN domain containing 2B)

Decreased expression (100):
- CCDC152 (coiled-coil domain containing 152)
- H1-0 (H1.0 linker histone)
- NECAB1 (N-terminal EF-hand calcium binding protein 1)
- UFSP2 (UFM1 specific peptidase 2)
- TBPL1 (TATA-box binding protein like 1)
- TSR1 (TSR1 ribosome maturation factor)
- CIBAR1 (CBY1 interacting BAR domain containing 1)
- LOC122455342 (testis-specific serine/proline-rich protein)
- MRPS18C (mitochondrial ribosomal protein S18C)
- TAF9B (TATA-box binding protein associated factor 9b)
- CEACAM1 (CEA cell adhesion molecule 1)
- JMJD4 (jumonji domain containing 4)
- PPIL2 (peptidylprolyl isomerase like 2)
- ZFP36L2 (ZFP36 like 2 zinc finger CCCH-type)
- DIMT1 (DIM1 rRNA methyltransferase and ribosome maturation factor)
- SLC19A1 (solute carrier family 19 member 1)
- VPS37A (VPS37A subunit of ESCRT-I)
- HEXIM1 (HEXIM P-TEFb complex subunit 1)
- LDLRAD2 (low density lipoprotein receptor class A domain containing 2)
- RTRAF (RNA transcription, translation and transport factor)
- CHM (CHM Rab escort protein)
- BRD7 (bromodomain containing 7)
- UFD1 (ubiquitin recognition factor in ER associated degradation 1)
- RGS17 (regulator of G protein signaling 17)
- TEX9 (testis expressed 9)
- KBTBD7 (kelch repeat and BTB domain containing 7)
- EML2 (EMAP like 2)
- RNF169 (ring finger protein 169)
- MARCHF7 (membrane associated ring-CH-type finger 7)
- GPR39 (G protein-coupled receptor 39)
- SLC5A2 (solute carrier family 5 member 2)
- PHC3 (polyhomeotic homolog 3)
- FMNL3 (formin like 3)
- BID (BH3 interacting domain death agonist)
- CABP7 (calcium binding protein 7)
- NCAPG (non-SMC condensin I complex subunit G)
- PSMF1 (proteasome inhibitor subunit 1)
- FSIP2 (fibrous sheath interacting protein 2)
- SPATA1 (spermatogenesis associated 1)
- PRSS23 (serine protease 23)
- TRIM52 (tripartite motif containing 52)
- PCGF3 (polycomb group ring finger 3)
- RASA1 (RAS p21 protein activator 1)
- SLC4A4 (solute carrier family 4 member 4)
- COG5 (component of oligomeric golgi complex 5)
- PHKG1 (phosphorylase kinase catalytic subunit gamma 1)
- TSPAN11 (tetraspanin 11)
- HIF1A (hypoxia inducible factor 1 subunit alpha)
- USP45 (ubiquitin specific peptidase 45)
- TSHZ2 (teashirt zinc finger homeobox 2)
- GYG1 (glycogenin 1)
- PPP1R12B (protein phosphatase 1 regulatory subunit 12B)
- LMNTD2 (lamin tail domain containing 2)
- ADGRG2 (adhesion G protein-coupled receptor G2)
- FCHSD1 (FCH and double SH3 domains 1)
- SBF2 (SET binding factor 2)
- DDTL (D-dopachrome tautomerase like)
- DNAH10 (dynein axonemal heavy chain 10)
- COX20 (cytochrome c oxidase assembly factor COX20)
- ABI2 (abl interactor 2)
- RINT1 (RAD50 interactor 1)
- ETFBKMT (electron transfer flavoprotein subunit beta lysine methyltransferase)
- CCNH (cyclin H)
- ELP2 (elongator acetyltransferase complex subunit 2)
- C22orf23 (chromosome 22 open reading frame 23)
- RBBP4 (RB binding protein 4, chromatin remodeling factor)
- H1-4 (H1.4 linker histone, cluster member)
- B9D1 (B9 domain containing 1)
- MTRF1L (mitochondrial translation release factor 1 like)
- SPAG4 (sperm associated antigen 4)
- DNAH11 (dynein axonemal heavy chain 11)
- RAPH1 (Ras association (RalGDS/AF-6) and pleckstrin homology domains 1)
- B3GNT5 (UDP-GlcNAc:betaGal beta-1,3-N-acetylglucosaminyltransferase 5)
- MTERF4 (mitochondrial transcription termination factor 4)
- ZNF575 (zinc finger protein 575)
- TSC22D3 (TSC22 domain family member 3)
- PITPNA (phosphatidylinositol transfer protein alpha)
- LRRC75A (leucine rich repeat containing 75A)
- CDC42SE1 (CDC42 small effector 1)
- ATM (ATM serine/threonine kinase)
- ZNF710 (zinc finger protein 710)
- HDGFL3 (HDGF like 3)
- GCC2 (GRIP and coiled-coil domain containing 2)
- SPRYD4 (SPRY domain containing 4)
- TFIP11 (tuftelin interacting protein 11)
- RSPH14 (radial spoke head 14 homolog)
- CCDC159 (coiled-coil domain containing 159)
- UTP23 (UTP23 small subunit processome component)
- C22orf15 (chromosome 22 open reading frame 15)
- ACTMAP (actin maturation protease)
- FOXH1 (forkhead box H1)
- FIRRM (FIGNL1 interacting regulator of recombination and mitosis)
- KMT2E (lysine methyltransferase 2E (inactive))
- COL6A2 (collagen type VI alpha 2 chain)
- CEMIP (cell migration inducing hyaluronidase 1)
- ASPHD2 (aspartate beta-hydroxylase domain containing 2)
- RHOQ (ras homolog family member Q)
- FBXO22 (F-box protein 22)
- BNIP3L (BCL2 interacting protein 3 like)
- NFATC3 (nuclear factor of activated T cells 3)

Gene set: Perturb_95_KI_KMT2C_SRP108473
KI perturbation targeting KMT2C in 293T cell line (Study accession: SRP108473) (PerturbAtlas)
